# LJP006 HS578T 3H-radicicol-10

Organism: Homo sapiens
Source: Enrichr library LINCS L1000 Chem Pert
Set type: genes differentially expressed after treatment with a drug or compound
Resource: https://clue.io/

Up-regulated or higher (54):
ARMCX3 ASNS BAG3 BPIFA1 C6orf62 CD52 CHAC1 DDIT3 DDIT4 DEFB1 DMBT1 DNAJB1 DNAJB9 ENPP1 FCMR FHL1 FLRT3 FOLR1 GALNT12 GATA3 GOT1 GULP1 HERPUD1 HMOX1 HSP90B1
HSPA1A HSPA5 HSPA6 HSPA8 HSPH1 IER5 IGKV1-5 JCHAIN JMJD6 KLF4 LYZ MAN1A1 NUTF2 PDPK1 PELI1 PMAIP1 PNKP PPP1R3C RAD23B RAD9A RGS2 SELENOW SFTPC SLC6A8 ST13
TCEAL9 TRIB3 TSPAN13 XIST

Down-regulated or lower (72):
ANOS1 ANXA3 APOC1 APOD APOE AQP3 ASPH BHLHE41 BOP1 C8orf33 CCL2 CCN2 CD36 CD59 CHD7 CPE CSGALNACT1 CYC1 DAAM1 DDX3Y EDN1 EEF1D FABP7 FAM107A FCGBP
FOSL1 FOXG1 GOLT1B GPAA1 GPM6A GPRC5B GRAMD2B GSTA4 ID4 IER3 IFITM2 INHBB KHDRBS3 KRT17 KRT6B KRT8 KYNU LAMA3 LAPTM4B LGR4 LMO2 LRIG1 MARCKS MT1H NDUFC2
NFIB NFKBIA NTRK2 OXTR PI3 PKP2 PLAGL1 PLPP3 PUF60 S100A7 S100A8 SCRIB SELENOP SLC39A4 SLC52A2 SYBU TFAP2A TIPARP TM4SF1 TMEM45A TNS3 UGT2B28
